# ABITRAM

Organism: Homo sapiens
Source: CM4AI KOLF21J CRISPRi Gene Perturbation Atlas, Harmonizome

Up-regulated genes (246):
PPA1, TCEANC, ZFP3, BUD13, FNDC5, TMEM255A, TSLP, RPS14, ANO9, SYNE3, MYL11, SSUH2, FGFR3, EBNA1BP2, GDF5, DCAF12L2, KCNIP2, ITGB3, METTL24, DUS3L, LDHAL6B, TRPC5OS, CMTM5, NFKBIA, CACNA1F,
COL19A1, PLCL1, EFEMP2, GRIN3A, LSM7, ADRA2C, OR4D1, RASIP1, SERF2, ENTPD2, JTB, ZBTB47, PYDC1, HPCAL4, GC, VPS26A, PRDM12, CD99, UBB, CTSK, API5, CATSPER3, CXCR5, SPATC1, ETFB,
ACKR3, GCSAM, DCBLD1, BTN1A1, IBA57, TLE7, TRIM17, CIMAP2, DAPL1, SLC35F3, ADRA1A, HCLS1, HCRTR1, ZDHHC23, DPEP3, MROH5, INHBE, LRATD1, SALL3, PYGM, AP1S2, ZNF517, MEPE, PCDHB10, RPS11,
SHISAL2A, SLC7A14, DNAH1, SNRPB, FSCN3, PSMC3, UGT2B4, NUDT18, SLC16A6, INPP4B, SPDYE2B, LCN15, ADAMTSL2, VSIG1, LRRC3, KCNK2, CHRM4, BHLHE40, TMED6, SIDT1, TMEM59L, LNX1, SCN3B, FAM227A, CDKL5,
EGFL6, KCNRG, EPHA5, ODAD1, CSMD1, ALOX15, HHAT, LPAR6, KITLG, PDZD2, LRRC70, KLC3, UNKL, TMEM192, PIK3C2G, NVL, RPL37A, MC1R, MSC, WNT16, ARSJ, MYOM1, RPL36, FMOD, NAP1L5,
ACADS, NYAP1, SVEP1, AKR7L, RPS29, NOXRED1, SHD, GABRD, POLR3G, HRH1, PTX3, LILRB3, ADGRE5, PPP1R13L, ZNF213, MCRIP2, CDK1, IL4I1, GPR83, MRE11, MPIG6B, CCNA1, CD37, VTN, TLL1,
PAX6, FAM50A, TMEM221, ZNF70, CDC14B, DLX4, ZNF230, GSTT2, DDX53, KCNF1, FIMP1, EYA4, ZPBP, GABRB1, FBXW4, TTBK1, BTBD17, GFRA3, CDH11, SPATA1, HOGA1, SHANK3, PSORS1C2, MEIG1, C2CD2,
CD70, CRIP2, SLC34A2, CX3CL1, GCOM1, TPH1, RPLP2, H4C4, SLC12A5, ACAN, MROH9, TMEM50A, H2AC13, CFAP44, LONRF2, C13orf46, RPS2, GDF10, POU3F1, TEKT3, ERICH1, RPL30, TESK1, FAM209A, GRIN2C,
AKAP8L, NPPA, NCKAP5L, RYK, KCNH1, INSM1, DMAC1, EIF1AD, ADAMTS18, LKAAEAR1, PAX5, CLEC4A, ARHGAP40, RPL23, TLR3, ALDH1A1, SEC14L4, ANKRD65, SIL1, TFAP2E, NLRC5, TMEM17, TRIL, ADGRL4, ZNF576,
GLIS1, DNAJB7, ELN, DUSP1, ZBED8, SKI, ATP7A, ZNF823, CNTN2, TNFRSF6B, TOGARAM2, KLHDC9, POPDC3, MPZL2, NDUFS8, CDH26, SMPD1, PCDHB13, EPGN, GABRR2, PRDX4
